# JAS07-009

Organism: Homo sapiens
Source: Enrichr library LINCS L1000 Chem Pert Consensus Sigs
Set type: genes differentially expressed after treatment with a drug or compound
Resource: https://maayanlab.cloud/sigcom-lincs/#/Download

Up-regulated or higher (248):
ACTG2, ADD3, ADGRG2, ADIRF, AHNAK2, AKR1B10, ALDH1A1, ALOX5, AMIGO2, ANXA1, ANXA11, AOX1, AP2M1, APOD, AQP3, ASPH, BAALC, BANF1, BCAT1, BHLHE41, BOP1, BPGM, BUD23, C1R, C2CD5,
C3, CAPNS1, CARHSP1, CASP4, CAST, CAV1, CAV2, CCR2, CD14, CD59, CDC20, CEACAM5, CEACAM6, CFD, CFH, CFI, CHAC1, CHGB, CHL1, CHRDL1, CLCA2, CLDN10, CLU, CNDP2, CNR1,
COG5, COL1A2, COMP, COPS6, COX7A1, CP, CPSF1, CRCT1, CRIP2, CRNN, CRYBG1, CSRP2, CSTA, CX3CL1, CXCL1, CXCL5, CXCL6, CYBA, CYC1, CYCS, CYP26B1, DGAT1, DGKA, DHRS2, DLD,
DNTT, DPYD, DRC9, DSG3, E2F2, EFEMP1, EIF2S3, EIF4G1, EIF5A, ELF1, ELF3, EMP1, FABP5, FABP7, FGFBP1, FOLR1, FOXG1, FRZB, FXYD5, GABRP, GAS1, GLG1, GPI, GPM6A, GPM6B,
GPR87, GSTA4, GSTK1, HES1, HFE, HSD11B1, ID4, IFI16, IFITM2, IFITM3, IFRD2, IGFBP6, IKZF1, IL15, ITGB4, KCNN4, KLK10, KLK11, KLK6, KLK7, KLK8, KRT13, KRT14, KRT15, KRT17,
KRT6A, KRT7, KYNU, LAMB3, LCN2, LGR5, LTBP3, LTF, LY6D, LYPD3, MAL, MANSC1, MCOLN1, MEOX2, MGP, MMP10, MMP7, MRPS16, MSLN, MUC16, NCKAP1L, NDN, NDUFAF3, NEBL, NKX2-2,
NLGN4X, NPAS2, NPY1R, NUP85, OGDH, OLFM4, PALMD, PARP4, PCSK1, PDGFRL, PDLIM4, PERP, PFKL, PFKP, PGAM1, PHF11, PITX1, PKIA, PKP1, PLBD1, PLTP, POLR2I, PORCN, PPL, PPP1R3C,
PRMT1, PRPF8, PRUNE2, PSCA, PSMD2, PTGDS, PUF60, PWP1, PYGB, RAMP1, RARRES1, RNF167, ROBO1, RUNX1T1, S100A2, S100A7, S100A8, S100A9, SCEL, SCPEP1, SCRG1, SDC1, SERPINB1, SERPINB3, SERPINB4,
SERPINB5, SLC12A2, SLC2A5, SLC38A6, SLC39A4, SLPI, SMC1A, SNX17, SPA17, SPARCL1, SPRR1A, SPRR1B, SPRR3, SRPX2, SSPN, STEAP1, STX1A, SUV39H1, SYNM, TACSTD2, TAGLN2, TCIM, TECR, TERF1, TFPI,
TM4SF1, TMEM100, TMEM187, TMEM231, TMPRSS11E, TMPRSS3, TNFAIP2, TPD52, TPD52L1, TPM2, TRIM29, TSPAN8, TSPO, TUBA1A, TUBB, UPK1B, VPS28, VPS4B, ZBED2, ZC3H13, ZFP36L2, ZNF185, ZNF365

Down-regulated or lower (247):
A2M, ABCB1, ABCC5, ABHD3, ACAT2, ADGRA3, ADGRF5, ADH5, ADM, AGRN, AKR1C3, AKR7A3, AP1G1, APMAP, APOBEC3B, AQP8, ARAP3, ARG1, ARHGEF7, ARID1A, ARID4B, ARMCX2, ARPP19, ATP8A1, AUTS2,
BAG3, BASP1, BCAM, BCAS1, BEX1, CA12, CA2, CA4, CACNA2D2, CACYBP, CBFA2T3, CCR7, CD36, CD74, CDC42EP3, CENPU, CGA, CHKA, CHSY1, CIT, CKB, CLC, CLNS1A, CLTC, COL2A1,
CPA3, CPB1, CST7, CTBP2, CTSG, CTSH, CUX1, CYBRD1, DDN, DEFA4, DEGS1, DENND1B, DENND5A, DGKD, DLC1, DNAJB1, DNASE1L3, EAF2, EBLN2, ECI2, EIF2AK3, EPCAM, EPS8, ERVMER34-1, FBXW2,
FEM1C, FHOD1, FKBP1B, FLRT3, FTH1, FUCA1, FZD2, GALNT10, GNA13, GNAI1, GNG11, GPNMB, GSTM3, GUCA2A, HBB, HBD, HDC, HERPUD1, HGD, HK2, HMG20A, HMOX1, HNRNPA3, HOMER1, HOXC10,
HSD11B2, HSPA6, IER5, IL6, IRF7, IRX5, ITGA2B, JCHAIN, JMJD6, KCNS3, KDM3A, KHDC4, KIF5B, LAMP5, LGALS2, LMO2, LONP2, LSM5, MAMLD1, MARCKSL1, MARK1, MEX3D, MICAL2, MKNK2, MLPH,
MS4A1, MS4A12, MS4A3, MSANTD2, MYLIP, MYO1B, NAV2, NDUFB1, NEDD4L, NEFM, NEO1, NFATC3, NFE2L1, NFKB1, NOTCH2NLA, NSD2, NTAN1, NUP58, NVL, OTUD3, PAK1, PCLAF, PCSK6, PDGFC, PDZK1,
PFDN4, PHACTR1, PKP4, PLAT, PLEK, PLEKHF2, PLIN2, PLK2, PLXNC1, POLG2, POSTN, PPIF, PPP1R16B, PPP4R3A, PRG2, PRP4K, PRSS8, PTP4A1, PTPRK, PXMP2, RASGRP3, RASL11B, RGS1, RIPOR2, RIT1,
RNF128, RNF19B, RPS27L, RPS4Y1, RPS6KC1, RRP12, RSRP1, RUFY3, RYBP, SALL1, SAMSN1, SCAF4, SEC11A, SEMA6A, SERPINA1, SERPINH1, SETD6, SFTPA2, SFTPB, SFTPC, SGK1, SLC27A2, SLC35D1, SLC39A8, SLC7A8,
SLCO2A1, SMS, SMURF2, SMYD2, SMYD3, SOCS1, SOCS5, SPINK2, SPINK4, SPRED2, SRC, STX3, SUCO, TAL1, TBC1D9, TENT5A, TEX30, TFF3, THAP12, THBD, TIMM9, TIMP3, TLE4, TLK2, TNFRSF17,
TNFRSF21, TNIK, TOX3, TPSAB1, TPSB2, TSPAN13, TUBB2A, UBQLN2, UBR4, UGCG, UGDH, UGT2B17, UPB1, UQCRH, VAMP1, VASH1, ZBTB18, ZC3H12A, ZFHX3, ZG16, ZNF175, ZNF512B
